Organism: Homo sapiens
Source: Harmonizome dataset Tahoe Therapeutics Tahoe 100M Perturbation Atlas
Set type: drug perturbation
Association: gene-drug perturbation associations by differential expression of gene following drug perturbation
Measurement: gene expression by RNA-seq

Increased expression (100):
- FNDC3B (fibronectin type III domain containing 3B)
- SMAD3 (SMAD family member 3)
- MACF1 (microtubule actin crosslinking factor 1)
- PLOD2 (procollagen-lysine,2-oxoglutarate 5-dioxygenase 2)
- HMGA2 (high mobility group AT-hook 2)
- SVIL (supervillin)
- PALM2AKAP2 (PALM2 and AKAP2 fusion)
- ZSWIM6 (zinc finger SWIM-type containing 6)
- FMNL2 (formin like 2)
- INTS6 (integrator complex subunit 6)
- AHNAK (AHNAK nucleoprotein)
- PRKCA (protein kinase C alpha)
- AKAP12 (A-kinase anchoring protein 12)
- HIVEP2 (HIVEP zinc finger 2)
- IMMP2L (inner mitochondrial membrane peptidase subunit 2)
- SH3KBP1 (SH3 domain containing kinase binding protein 1)
- MAP4K4 (mitogen-activated protein kinase kinase kinase kinase 4)
- IFIT2 (interferon induced protein with tetratricopeptide repeats 2)
- MICAL2 (microtubule associated monooxygenase, calponin and LIM domain containing 2)
- SPOCK1 (SPARC (osteonectin), cwcv and kazal like domains proteoglycan 1)
- ITGA2 (integrin subunit alpha 2)
- COL5A1 (collagen type V alpha 1 chain)
- ASPH (aspartate beta-hydroxylase)
- NT5E (5'-nucleotidase ecto)
- SMYD3 (SET and MYND domain containing 3)
- ANGPTL4 (angiopoietin like 4)
- SAMD4A (sterile alpha motif domain containing 4A)
- MYH9 (myosin heavy chain 9)
- DCBLD2 (discoidin, CUB and LCCL domain containing 2)
- MYO10 (myosin X)
- BMPR2 (bone morphogenetic protein receptor type 2)
- HNRNPA2B1 (heterogeneous nuclear ribonucleoprotein A2/B1)
- BICD1 (BICD cargo adaptor 1)
- IQGAP1 (IQ motif containing GTPase activating protein 1)
- RABGAP1L (RAB GTPase activating protein 1 like)
- DST (dystonin)
- KCNMA1 (potassium calcium-activated channel subfamily M alpha 1)
- NAV2 (neuron navigator 2)
- ANO6 (anoctamin 6)
- AFF1 (ALF transcription elongation factor 1)
- IRAK2 (interleukin 1 receptor associated kinase 2)
- PRELID2 (PRELI domain containing 2)
- SKIL (SKI like proto-oncogene)
- GPR39 (G protein-coupled receptor 39)
- SPTAN1 (spectrin alpha, non-erythrocytic 1)
- BRIP1 (BRCA1 interacting DNA helicase 1)
- CCND1 (cyclin D1)
- EXT1 (exostosin glycosyltransferase 1)
- PTGES2 (prostaglandin E synthase 2)
- ERC2 (ELKS/RAB6-interacting/CAST family member 2)
- IGF1R (insulin like growth factor 1 receptor)
- RORA (RAR related orphan receptor A)
- RAD51B (RAD51 paralog B)
- MCL1 (MCL1 apoptosis regulator, BCL2 family member)
- BCAR3 (BCAR3 adaptor protein, NSP family member)
- SDC2 (syndecan 2)
- DIAPH1 (diaphanous related formin 1)
- STAU2 (staufen double-stranded RNA binding protein 2)
- BZW1 (basic leucine zipper and W2 domains 1)
- LGALS12 (galectin 12)
- FARS2 (phenylalanyl-tRNA synthetase 2, mitochondrial)
- MSI2 (musashi RNA binding protein 2)
- PMEPA1 (prostate transmembrane protein, androgen induced 1)
- LAMC1 (laminin subunit gamma 1)
- EHBP1 (EH domain binding protein 1)
- TTC3 (tetratricopeptide repeat domain 3)
- SEPTIN9 (septin 9)
- DOCK5 (dedicator of cytokinesis 5)
- PAG1 (phosphoprotein membrane anchor with glycosphingolipid microdomains 1)
- SLMAP (sarcolemma associated protein)
- NCEH1 (neutral cholesterol ester hydrolase 1)
- NUMA1 (nuclear mitotic apparatus protein 1)
- CNOT12 (CCR4-NOT transcription complex subunit 12)
- PPFIBP1 (PPFIB scaffold protein 1)
- PTK2 (protein tyrosine kinase 2)
- RAI14 (retinoic acid induced 14)
- PITPNC1 (phosphatidylinositol transfer protein cytoplasmic 1)
- TPM3 (tropomyosin 3)
- RUNX1 (RUNX family transcription factor 1)
- PBX3 (PBX homeobox 3)
- SLC38A2 (solute carrier family 38 member 2)
- BRD2 (bromodomain containing 2)
- NAV1 (neuron navigator 1)
- EIF4A2 (eukaryotic translation initiation factor 4A2)
- SUMF1 (sulfatase modifying factor 1)
- FBXL7 (F-box and leucine rich repeat protein 7)
- SATB2 (SATB homeobox 2)
- BBS9 (Bardet-Biedl syndrome 9)
- GOLGB1 (golgin B1)
- EP300 (EP300 lysine acetyltransferase)
- SMURF1 (SMAD specific E3 ubiquitin protein ligase 1)
- FNDC3A (fibronectin type III domain containing 3A)
- TNRC18 (trinucleotide repeat containing 18)
- NIBAN2 (niban apoptosis regulator 2)
- ABTB2 (ankyrin repeat and BTB domain containing 2)
- JARID2 (jumonji and AT-rich interaction domain containing 2)
- EIF3A (eukaryotic translation initiation factor 3 subunit A)
- ATXN7L1 (ataxin 7 like 1)
- PDLIM5 (PDZ and LIM domain 5)
- CPNE1 (copine 1)

Decreased expression (100):
- GAPDH (glyceraldehyde-3-phosphate dehydrogenase)
- PTMA (prothymosin alpha)
- TMSB10 (thymosin beta 10)
- HILPDA (hypoxia inducible lipid droplet associated)
- IGFBP3 (insulin like growth factor binding protein 3)
- VIM (vimentin)
- TAF1D (TATA-box binding protein associated factor, RNA polymerase I subunit D)
- NKTR (natural killer cell triggering receptor)
- IGF2 (insulin like growth factor 2)
- SREK1 (splicing regulatory glutamic acid and lysine rich protein 1)
- P4HA1 (prolyl 4-hydroxylase subunit alpha 1)
- MED13 (mediator complex subunit 13)
- PABPC1 (poly(A) binding protein cytoplasmic 1)
- PHLDB2 (pleckstrin homology like domain family B member 2)
- KMT2C (lysine methyltransferase 2C)
- SPAG9 (sperm associated antigen 9)
- HSP90B1 (heat shock protein 90 beta family member 1)
- TPX2 (TPX2 microtubule nucleation factor)
- WAC (WW domain containing adaptor with coiled-coil)
- DERA (deoxyribose-phosphate aldolase)
- CENPF (centromere protein F)
- NAP1L1 (nucleosome assembly protein 1 like 1)
- POLR2A (RNA polymerase II subunit A)
- TOP2A (DNA topoisomerase II alpha)
- DNER (delta/notch like EGF repeat containing)
- TXNIP (thioredoxin interacting protein)
- EGR1 (early growth response 1)
- FTH1 (ferritin heavy chain 1)
- RBPJ (recombination signal binding protein for immunoglobulin kappa J region)
- YBX3 (Y-box binding protein 3)
- AP3B1 (adaptor related protein complex 3 subunit beta 1)
- TXNRD1 (thioredoxin reductase 1)
- PNRC1 (proline rich nuclear receptor coactivator 1)
- RPL19 (ribosomal protein L19)
- LOC112694756 (uncharaterized LOC112694756)
- COPA (coat protein complex I subunit alpha)
- SEC24A (SEC24 homolog A, COPII component)
- LCORL (ligand dependent nuclear receptor corepressor like)
- RAB5A (RAB5A, member RAS oncogene family)
- CBFA2T2 (CBFA2/RUNX1 partner transcriptional co-repressor 2)
- BASP1 (brain abundant membrane attached signal protein 1)
- ATM (ATM serine/threonine kinase)
- SLC2A3 (solute carrier family 2 member 3)
- GOLGA4 (golgin A4)
- DIAPH3 (diaphanous related formin 3)
- SRPK2 (SRSF protein kinase 2)
- RBM39 (RNA binding motif protein 39)
- ANKHD1 (ankyrin repeat and KH domain containing 1)
- ATP2B1 (ATPase plasma membrane Ca2+ transporting 1)
- ZNF609 (zinc finger protein 609)
- RPS23 (ribosomal protein S23)
- SEPTIN7 (septin 7)
- NUCKS1 (nuclear casein kinase and cyclin dependent kinase substrate 1)
- NCOR1 (nuclear receptor corepressor 1)
- BABAM2 (BRISC and BRCA1 A complex member 2)
- EPAS1 (endothelial PAS domain protein 1)
- NF1 (neurofibromin 1)
- NAMPT (nicotinamide phosphoribosyltransferase)
- PFN1 (profilin 1)
- MIS18BP1 (MIS18 binding protein 1)
- CCDC88A (coiled-coil and HOOK domain protein 88A)
- MT2A (metallothionein 2A)
- RDX (radixin)
- COPB2 (coat protein complex I subunit beta 2)
- RPLP0 (ribosomal protein lateral stalk subunit P0)
- BAZ2A (bromodomain adjacent to zinc finger domain 2A)
- EIF2S2 (eukaryotic translation initiation factor 2 subunit beta)
- GCC2 (GRIP and coiled-coil domain containing 2)
- CD44 (CD44 molecule (IN blood group))
- TMEM263 (transmembrane protein 263)
- PALS1 (protein associated with LIN7 1, MAGUK p55 family member)
- UGCG (UDP-glucose ceramide glucosyltransferase)
- RNF145 (ring finger protein 145)
- SNX14 (sorting nexin 14)
- MORF4L2 (mortality factor 4 like 2)
- RPL12 (ribosomal protein L12)
- TPI1 (triosephosphate isomerase 1)
- ARPC2 (actin related protein 2/3 complex subunit 2)
- CALM1 (calmodulin 1)
- SRSF11 (serine and arginine rich splicing factor 11)
- PPFIA1 (PPFI scaffold protein A1)
- EIF1 (eukaryotic translation initiation factor 1)
- PNISR (PNN interacting serine and arginine rich protein)
- RPS6 (ribosomal protein S6)
- HSPA9 (heat shock protein family A (Hsp70) member 9)
- PPIG (peptidylprolyl isomerase G)
- NUP58 (nucleoporin 58)
- ENO2 (enolase 2)
- TM4SF1 (transmembrane 4 L six family member 1)
- S100A9 (S100 calcium binding protein A9)
- PUM2 (pumilio RNA binding family member 2)
- TPM4 (tropomyosin 4)
- CBL (Cbl proto-oncogene)
- RPL11 (ribosomal protein L11)
- DLG1 (discs large MAGUK scaffold protein 1)
- BCLAF1 (BCL2 associated transcription factor 1)
- TUT4 (terminal uridylyl transferase 4)
- YY1 (YY1 transcription factor)
- NUFIP2 (nuclear FMR1 interacting protein 2)
- RAI1 (retinoic acid induced 1)

Gene set: Temuterkib_SW 1271
Temuterkib perturbation in SW 1271 cell line (Tahoe Therapeutics)
